# haloperidol-1082

Organism: Homo sapiens
Source: Harmonizome dataset CMAP Signatures of Differentially Expressed Genes for Small Molecules
Set type: small molecule perturbation
Association: gene-small molecule associations by differential expression of gene following small molecule perturbation
Measurement: gene expression by microarray

Increased expression (100):
- ABCC4 (ATP binding cassette subfamily C member 4 (PEL blood group))
- ADCY6 (adenylate cyclase 6)
- AEN (apoptosis enhancing nuclease)
- AFF1 (ALF transcription elongation factor 1)
- AP3M2 (adaptor related protein complex 3 subunit mu 2)
- ARMC6 (armadillo repeat containing 6)
- ATF2 (activating transcription factor 2)
- ATF3 (activating transcription factor 3)
- ATXN10 (ataxin 10)
- BICRAL (BICRA like chromatin remodeling complex associated protein)
- BLTP3B (bridge-like lipid transfer protein family member 3B)
- BNIP3L (BCL2 interacting protein 3 like)
- BRWD1 (bromodomain and WD repeat domain containing 1)
- BTN2A2 (butyrophilin subfamily 2 member A2)
- CACNB3 (calcium voltage-gated channel auxiliary subunit beta 3)
- CALML4 (calmodulin like 4)
- CCPG1 (cell cycle progression 1)
- CENPQ (centromere protein Q)
- CHAC1 (ChaC glutathione specific gamma-glutamylcyclotransferase 1)
- CLIP1 (CAP-Gly domain containing linker protein 1)
- COL5A1 (collagen type V alpha 1 chain)
- CUEDC1 (CUE domain containing 1)
- CYP20A1 (cytochrome P450 family 20 subfamily A member 1)
- DCAF7 (DDB1 and CUL4 associated factor 7)
- DDIT4 (DNA damage inducible transcript 4)
- DHX16 (DEAH-box helicase 16)
- DUSP1 (dual specificity phosphatase 1)
- DUSP4 (dual specificity phosphatase 4)
- EGR1 (early growth response 1)
- ELF4 (E74 like ETS transcription factor 4)
- EPHB3 (EPH receptor B3)
- ERO1A (endoplasmic reticulum oxidoreductase 1 alpha)
- ETS2 (ETS proto-oncogene 2, transcription factor)
- GLYR1 (glyoxylate reductase 1 homolog)
- HMOX1 (heme oxygenase 1)
- HSF1 (heat shock transcription factor 1)
- HTATIP2 (HIV-1 Tat interactive protein 2)
- IFI30 (IFI30 lysosomal thiol reductase)
- IFIT5 (interferon induced protein with tetratricopeptide repeats 5)
- ILF3 (interleukin enhancer binding factor 3)
- INSIG1 (insulin induced gene 1)
- ITGA6 (integrin subunit alpha 6)
- JRK (Jrk helix-turn-helix protein)
- KAT8 (lysine acetyltransferase 8)
- KDM2A (lysine demethylase 2A)
- KLF10 (KLF transcription factor 10)
- KLHL20 (kelch like family member 20)
- KRT86 (keratin 86)
- LPIN1 (lipin 1)
- MAFF (MAF bZIP transcription factor F)
- MANEA (mannosidase endo-alpha)
- MAP3K7 (mitogen-activated protein kinase kinase kinase 7)
- MED8 (mediator complex subunit 8)
- MINDY3 (MINDY lysine 48 deubiquitinase 3)
- MKNK2 (MAPK interacting serine/threonine kinase 2)
- MLLT3 (MLLT3 super elongation complex subunit)
- MORC2 (MORC family CW-type zinc finger 2)
- MTNAP1 (mitochondrial nucleoid associated protein 1)
- MTOR (mechanistic target of rapamycin kinase)
- NAA35 (N-alpha-acetyltransferase 35, NatC auxiliary subunit)
- OASL (2'-5'-oligoadenylate synthetase like)
- OSBPL2 (oxysterol binding protein like 2)
- PEX11A (peroxisomal biogenesis factor 11 alpha)
- PMAIP1 (phorbol-12-myristate-13-acetate-induced protein 1)
- POLDIP3 (DNA polymerase delta interacting protein 3)
- PTPRF (protein tyrosine phosphatase receptor type F)
- PTPRU (protein tyrosine phosphatase receptor type U)
- RAB5B (RAB5B, member RAS oncogene family)
- RACK1 (receptor for activated C kinase 1)
- RAD54L (RAD54 like)
- RASSF1 (Ras association domain family member 1)
- RFK (riboflavin kinase)
- RPS6KA4 (ribosomal protein S6 kinase A4)
- SEC24A (SEC24 homolog A, COPII component)
- SENP6 (SUMO specific peptidase 6)
- SLC25A22 (solute carrier family 25 member 22)
- SLC29A2 (solute carrier family 29 member 2)
- SLC7A1 (solute carrier family 7 member 1)
- SLC7A11 (solute carrier family 7 member 11)
- SMAD7 (SMAD family member 7)
- SNAPC4 (small nuclear RNA activating complex polypeptide 4)
- SOD2 (superoxide dismutase 2)
- SRBD1 (S1 RNA binding domain 1)
- SRC (SRC proto-oncogene, non-receptor tyrosine kinase)
- ST3GAL4 (ST3 beta-galactoside alpha-2,3-sialyltransferase 4)
- STEEP1 (STING1 ER exit protein 1)
- STX2 (syntaxin 2)
- SUPT20H (SPT20 homolog, SAGA complex component)
- SYT1 (synaptotagmin 1)
- TELO2 (telomere maintenance 2)
- TIA1 (TIA1 cytotoxic granule associated RNA binding protein)
- TOP3A (DNA topoisomerase III alpha)
- TRAPPC14 (trafficking protein particle complex subunit 14)
- TRMU (tRNA mitochondrial 2-thiouridylase)
- TSKU (tsukushi, small leucine rich proteoglycan)
- TSPAN3 (tetraspanin 3)
- UPF1 (UPF1 RNA helicase and ATPase)
- VEGFA (vascular endothelial growth factor A)
- YIPF6 (Yip1 domain family member 6)
- ZC3H7B (zinc finger CCCH-type containing 7B)

Decreased expression (99):
AARSD1, ABHD17B, ACSS3, ACYP2, ADPRM, ASPHD1, ATAD5, ATP13A2, ATP8B1, BBC3, BMERB1, CASP3, CDC73, CENPT, CHST12, CRADD, CTSC, CTSV, DIP2A, DYNC2H1, EDC4, EPHA4, ERCC5, EXO1, EXTL2,
FAH, FBXO46, FKBPL, FOCAD, FPGS, GAREM1, GATC, GBA1LP, GDAP1, GFOD1, GIT2, GTF2H4, GTF2I, HERC2, HLA-DRB1, INTS11, IRAK4, IREB2, IRX4, KCTD20, KIFC1, KLHL21, KRT13, LCP1, LOC202181,
LUC7L, LYPLA2P1, MAN2B2, MAP3K1, MBTPS2, MTERF1, MYO19, NAA10, NIT1, NMU, NUDT1, NUP42, PALS2, PBLD, PDPK1, PIK3R2, POTEKP, QTRT1, RAB32, RAB35, RIBC2, RIPK1, RNF170, RNF25, RPUSD2,
SEC61B, SIRT2, SLC25A40, SLC41A3, SLC46A3, SNX15, SOWAHC, SUPT3H, TCTN1, TEDC2, TPRA1, TPST2, UBE2L6, UGGT2, XKR8, XRCC2, ZNF212, ZNF248, ZNF266, ZNF268, ZNF273, ZNF623, ZNF721, ZNF84
